Silenced gene: SLC27A1
Species: Homo sapiens
Database: CM4AI KOLF21J CRISPRi Gene Perturbation Atlas, Harmonizome

Up-regulated genes (235):
TMEM132C, KCNJ15, LIN9, SPAG6, TMEM79, FBXL2, TMOD4, SLC25A31, ABCC12, CSF2RB, PMP22, CFAP97D1, PABPC1L2A, PTF1A, ST6GALNAC2, FAT2, TMIGD3, ADNP2, GSTT2, CFC1, LRRC15, C19orf67, ESR1, ORM2, OTOS,
OR1C1, H4C14, CMTM5, LTB4R2, KLRK1, TNRC6B, CA3, CAPSL, FGF1, ZNF556, CSF3R, SPMIP9, TNFSF10, SYCP2, GAB4, MYO1A, ODF1, OR8J1, PGA3, KLK12, HNF1A, C11orf91, PECAM1, SLC6A7, WDR38,
SPAM1, MGARP, SIX6, LAMB4, SPINK14, PACRGL, SLC2A2, PPP1R27, APOL4, ASB12, PTH2, ITGB3, AFM, FGL2, PRR20G, RXFP2, GNB2, PHF1, PDF, FAM111B, THSD8, SIM1, MORN5, ZNF23, CCAR1,
KIAA0930, SP7, ERLN, CPSF1, LOC124906010, CARD18, PLN, SOX9, NNMT, OPN5, IL2RG, FNDC8, SLC15A5, NECTIN4, MSLN, LVRN, NFATC2IP, DES, CYP26B1, SCGN, SLC26A4, LEO1, ECSIT, CSNK2A2IP, GRM8,
POF1B, PLAAT2, LPAR1, AP1M1, TAS2R50, SLC44A4, MRC1, RPEL1, MAP7D2, IL23R, OR56B4, TLR5, UBAP1, UCN, IRX1, H3-5, ATP2B3, SCNN1B, TNFRSF13B, FAM178B, NOTUM, TAS2R43, C1orf141, HRH1, OR13H1,
AP5Z1, IL26, CABP4, COTL1, SERPINB5, CRYM, TNFRSF4, RSPO3, TBX10, ASB15, SPACA7, ABCB11, NXNL1, GPR149, IRAG2, LSM4, IL1B, ECM1, SLCO2B1, DTHD1, PCDHAC2, REELD1, MGAT5B, ABCB4, SLC13A5,
LTK, SLC6A2, STING1, KAZALD1, FGB, HAMP, RGPD3, RD3, MYO15B, SLC6A17, TMEM72, LRRN4CL, RSPH1, SIRPD, GALNT5, LOC102723564, IL22RA1, ROPN1L, WNT4, SLC30A4, ARR3, SCNN1A, NPIPA8, BAG4, RAMAC,
IL1R2, ACTL8, NEDD4L, QRFP, CFAP107, XPR1, TGM4, TBR1, GGT5, ZNF705D, INTS6L, TRIM15, ABR, APLN, LY6L, MYF6, HHLA2, SAXO6, ABHD1, TACSTD2, MOB2, OR14A16, RSPO1, OSR2, EPX,
SPINK9, ACER1, KLK11, NT5C3A, PCDHA8, GJD4, IL37, OR10A6, TPRX1, FAN1, USP45, RADIL, SIX2, FOXA1, POSTN, FOSB, OR10H1, TCHH, LYPD5, PI16, FMO3, DPRX, VSTM1, TMEM254, TBC1D2,
YIPF4, OR10AG1, C18orf63, SOCS2, TRIM31, TLR1, HBG2, EML3, TYROBP, GNPTAB
